Silenced gene: GINS3
Species: Homo sapiens
Database: CM4AI KOLF21J CRISPRi Gene Perturbation Atlas, Harmonizome

Up-regulated genes (338):
ABCC8, ABHD11, ACAN, ACE, ADAMTS15, ADAMTS9, ADAT1, ADD2, AFG2B, AKAP5, AKR7A3, AMIGO1, AP5S1, ARMC3, ARRDC4, ARSD, ASB9, ATOSB, ATOX1, ATP8B4, BAIAP2L2, BCHE, BLNK, BTBD18, BTBD19,
BTNL9, C11orf42, C11orf65, C11orf86, C19orf44, C19orf84, C19orf85, C1orf146, C1QTNF3, C20orf203, C5, C6, CACNG5, CALB2, CBARP, CC2D2B, CCDC102B, CCDC178, CCDC33, CCDC38, CCDC68, CCDC71, CCDC85A, CCNA1, CD200R1L,
CDH22, CDH6, CDX4, CEBPD, CELA2B, CFAP418, CFAP69, CFAP74, CFP, CHD1L, CIART, CISH, CITED1, CLDND1, CLEC7A, CLIC2, CLIC5, CLPSL1, CMTM2, CNMD, COMMD8, CPED1, CRHR1, CRISPLD1, CRYGS,
CTU1, CYB5R1, CYP39A1, CYRIA, DACT3, DBN1, DCX, DFFA, DGCR6, DIABLO, DIAPH3, DIXDC1, DKK2, DNAH5, DPF3, DVL3, EBF3, EHHADH, ELF3, ELMO3, ENDOD1, ENOX1, EPHA3, EPHA5, EPN3,
ERFL, ESS2, ETV6, FAM114A2, FAM163A, FAM186A, FAM24B, FAM9B, FASTKD3, FBXL7, FBXO6, FCMR, FGF18, FITM2, FLRT1, FOXB1, FOXK1, FOXO6, GALNT10, GANAB, GARIN1B, GHDC, GJC2, GLB1L2, GLIPR1L2,
GNG3, GP6, GRM6, GTSE1, H2BC12, H2BC7, HAPLN1, HAPSTR2, HASPIN, HEYL, HPCA, HPGD, HSH2D, HTR3A, HYAL3, ID4, IFI16, IFI27, IFIT5, IGFBP3, IL11, IL6R, INPPL1, INSRR, INSYN2A,
INSYN2B, IRF1, ITGAM, ITIH6, ITPKB, IZUMO1, JOSD2, KBTBD3, KCNJ9, KIAA1614, KLK11, KPNA7, LECT2, LENG9, LIG4, LINS1, LMOD1, LOC124903233, LRRK1, LYNX1, MAB21L2, MANEAL, MAP1LC3A, MARCHF11, MARCKSL1,
MATCAP1, MBOAT4, METTL17, MGARP, MIEF2, MIP, MITF, MMP25, MPZ, MRC1, MRI1, MRO, MROH7, MTFMT, MUC19, MYEOV, MYH6, MYT1L, NFAT5, NGEF, NGFR, NIPSNAP3B, NLRC4, NMBR, NME8,
NPIPB7, NPTXR, NPY2R, NR2E3, NYAP1, OGFOD2, OR13A1, ORAI1, OSMR, OXT, OXTR, P2RX3, PADI4, PARM1, PCDH17, PCDH20, PCDHA13, PCDHB15, PCSK4, PDGFRL, PDLIM3, PDS5A, PDYN, PEX16, PGC,
PHC2, PHETA1, PHOX2A, PIWIL1, PLPP4, PLXDC1, PM20D1, PMEPA1, POPDC3, POU6F1, PPP1R42, PRDM16, PRDM2, PRMT2IP, PRRG2, PSORS1C1, PTAFR, PTPRR, PWWP3B, RAD21L1, RDH10, REELD1, RENBP, RHBDF1, RHNO1,
RHOB, RIMBP2, RNF32, RNF8, RRH, RSPO2, SAMD4B, SAPCD1, SCARA5, SDAD1, SEMG1, SFTPB, SKOR2, SLC14A2, SLC16A13, SLC22A13, SLC24A3, SLC25A14, SLC25A28, SLC30A1, SLC46A1, SLC47A2, SLC66A1, SLC67A1, SNRPN,
SOAT1, SOX7, SP140, SPDYE16, SPINK13, ST6GALNAC2, ST6GALNAC4, STARD6, STX1A, SYCP2, SYNJ1, TBL1X, TCEANC, TEPSIN, TEX38, TFEC, TFF3, TLE4, TMCC2, TMED2, TMEM11, TMEM141, TMEM154, TMEM181, TMEM201,
TMEM275, TMIGD2, TNMD, TOE1, TOM1, TOMM40L, TPH1, TRAPPC12, TRIL, TRPC7, TUBA8, UMOD, UPF1, UPK1B, UPK3A, VAMP5, VARS2, VPS39, WDR90, WFDC8, ZBTB9, ZCWPW2, ZFAND2B, ZFP36, ZFX,
ZNF319, ZNF430, ZNF530, ZNF554, ZNF567, ZNF750, ZNF763, ZNF77, ZNF792, ZNF879, ZNF99, ZSCAN26, ZSWIM1
